Organism: Homo sapiens
Source: Harmonizome dataset LINCS L1000 CMAP Signatures of Differentially Expressed Genes for Small Molecules
Set type: small molecule perturbation
Association: gene-small molecule associations by differential expression of gene following small molecule perturbation
Measurement: gene expression by L1000 assay

Increased expression (116):
ID2, HLA-DQA1, FN1, BHLHE40, H3C10, OLFML2A, HERPUD1, H2BC4, IGFBP7, PLA2G2A, MT1M, MAFF, ATF3, CFB, OLFM4, MT1H, H2BC9, 1060P11.3, RANBP1, H2BC6, CDKN1A, COL6A2, MTMR11, PLAU, CPE,
SNHG32, SERPINF1, PLBD1, EGR1, MT1E, CTSK, NAMPT, CCN2, FKBP1B, PNPLA4, DDIT4, MT1G, MT1F, THBS1, CD302, AP3S1, MYOF, STC1, TPD52, CSTA, HMOX1, ACKR3, FOSB, PSAP, PSMB9,
SAT1, THBS2, H2BC5, SCG5, GADD45B, MYC, PTGS1, CCL20, TGFBI, EMP1, CXCL10, CLEC7A, DDX3Y, VEGFA, SERPINA3, SORD, FKBP1A, ASS1, LOXL2, SIK1, TNFAIP3, LTB, LY96, EIF1AY, H2BC12L,
CXCL8, SUCLG2, G0S2, H2BC21, PRKAR2B, EIF5A, IGFBP5, H1-2, CASP1, GSTM3, NR4A1, GLUD1, HLA-G, AZGP1, MAOA, HCAR3, TMEM45A, FCGBP, RGCC, NFKBIA, MT1HL1, FABP1, MT1X, SST, H2AC6,
ARG2, DEPP1, COL5A2, RPS4Y1, NT5E, SERPINA1, HLA-F, ID1, F3, PCK1, GPNMB, H2BC12, LYZ, FGFR3, H2BC7, NR4A2

Decreased expression (71):
CSTF1, FEN1, S100A7, MSH6, SLC1A1, SLC11A2, PURA, JADE2, TMEM185B, MEPCE, POLE2, GABPB1, SLC61A1, USP22, PLA2G15, CEBPA, SNX11, CD200, SACM1L, CCNF, CDCA8, HSPB8, SUV39H1, KIF2C, TXLNA,
THUMPD1, DKK1, CANT1, MAT2A, DBF4, NET1, RIOX1, CST7, H2AX, NRIP1, SLC27A2, KEAP1, NUP98, RRS1, AURKA, CGRRF1, COIL, MAP3K4, EED, ATP1B1, NFIB, SACS, BAMBI, SOX4, ZBED5,
CCNA2, MCM10, ATF5, ATP8A1, MAPK6, RRP1B, PARP2, POLG2, SCAF8, IGHM, PSMC6, GRWD1, NOL11, DLGAP5, SPDL1, PLK1, PIK3C2B, SRC, TSLIG3A, TBP, QKI

Gene list: BRD-K06666320_-666_MCF7_6.0_h_10.0_um
